Organism: Rattus norvegicus
Source: Enrichr library Drug Perturbations from GEO
Set type: genes differentially expressed after treatment with a drug or compound
Resource: http://www.ncbi.nlm.nih.gov/geo/

Up-regulated or higher (350):
Acaa2, Akap11, Aldoc, Anapc5, Apex1, Aqp4, Arf4, Atp1a2, Atp2a3, Atp5f1a, Atp5f1b, Atp5f1c, Atp5f1d, Atp5mc1, Atp5pb, Atp5pd, Atp5po, Atp6v1a, Atp6v1c1, Atp6v1d, Atp6v1f, Aurkaip1, Azin1, B2m, Becn1,
Bhlhe41, Bloc1s2, Bnip3l, Btf3l4, Btg1, Cacna2d1, Cadps, Calb1, Calm1, Calm2, Camk2b, Canx, Capza2, Cd59b, Cd63, Cd81, Cfl1, Chn2, Clta, Cltc, Cnbp, Cnr1, Cox4i1, Cox5b, Cox7a2,
Cox7a2l, Cox7b, Coxfa4, Cpe, Cplx1, Crp, Cryab, Csde1, Cst3, Ctsb, Ctss, Cyc1, Cycs, Cyfip2, Cyld-ps1, Dbp, Ddx3x, Dhx9, Dmac2, Dnaja2, Dock9, Dpysl4, Dync1i1, Ech1, Eef1a1,
Eef1g, Eif2s1, Eif4a2, Eif4g2, Elob, Eloc, Enpp2, Fau, Fez1, Fkbp1a, Fth1, Fxyd1, Gabarap, Gabarapl2, Gabra1, Gabra6, Gabrb2, Gabrd, Gabrg2, Gad1, Gatm, Gdi1, Gdi2, Gls, Glul,
Gng10, Gpd1, Gpx1, Grid2, Grm4, Gsta1, Gstm1, Gstm5, Gsto1, Gstp1, Gucy1b1, H2az1, H3f3b, Hibadh, Hikeshi, Hist1h2af, Hmgcs2, Hnrnpa3, HNRNPA3-PS1, Hnrnpab, Hpcal1, Hsd11b1, Hspa8, Hspd1, Id2,
Idh3g, Igf2r, Il33, Inpp4a, Itm2b, Itpr1, Jup, Kcnc1, Ldhb, LOC100233206, LOC100362049, LOC100362110, LOC100363434, Rps24l7, Rpl19l4, LOC100366233, Rbm39, LOC257642, RT1-T24-4, LOC499182, LOC501503, Ndufs6, Rpl32l3, Cox6b1, Rpl23a-ps20,
Mapk8ip2, Mdh2, Morf4l2, Mpc1, Mprip, Mrpl3, mt-Nd2, Mt1a, Mt2, Mtch2, Mycbp2, Naca, Nckap1, Ndrg2, Ndufa5, Ndufab1, Ndufb2, Ndufb4, Ndufb6, Ndufb8, Ndufb9, Ndufc1, Ndufc2, Nedd4, Nell2,
Neurod1, Nfkb1, Nktr, Nphp1, Nr1d2, Nrcam, Nrxn3, Nsg1, Ntm, Nudt4, Oaz1, Paics, Pak1, Pcna, Pcp4, Pdcd10, Pdk2, Pitpna, Pls3, Pnn, Podn, Pomp, Ppp1ca, Ppp1cb, Ppp1cc,
Ppp2ca, Ppp2cb, Ppp3r1, Ppt1, Prkaca, Prkacb, Prkar1a, Prkcb, Prnp, Psat1, Psma2, Psma6, Psmb1, Psmb4, Psmc1, Psmc5, Ptgds, Ptma, Ptp4a1, Ptprr, Pvalb, Rab5b, Rabggtb, Raf1, Rap1b,
Reln, Rpl8l1, RGD1562409, Rpl12l2, Rheb, Rnf4, Rnpep, Rpl10, Rpl10a, Rpl11, Rpl12, Rpl13a, Rpl14, Rpl15, Rpl17, Rpl17-ps1, Rpl18, Rpl18a, Rpl19, Rpl21, Rpl22, Rpl23, Rpl24, Rpl26, Rpl27,
Rpl27a, Rpl28, Rpl29, Rpl3, Rpl30, Rpl31, Rpl35, Rpl36, Rpl36al1, Rpl37, Rpl39, Rpl4, Rpl5, Rpl8, Rpl9, Rps10, Rps11, Rps12, Rps14, Rps15, Rps15a, Rps16, Rps17, Rps18, Rps19,
Rps2, Rps21, Rps23, Rps25, Rps26, Rps27a, Rps29, Rps3, Rps3a, Rps4x, Rps5, Rps6, Rps7, Rps8, Rps9, Rpsa, Rraga, Rtn1, S100b, Scamp1, Scg3, Scn1a, Sdcbp, Sdha, Sec62,
Selenop, Slc12a5, Slc25a11, Slc25a3, Slc25a4, Slc25a5, Slc27a1, Slc4a4, Slc6a1, Slc6a15, Slc6a8, Snap25, Snrpel1, Sparc, Sparcl1, Srsf11, Srsf5, Sub1, Sult1a1, Sv2b, Syt4, Tagln3, Tcf4, Tesc, Tmem47,
Tmem59, Tmsb4x, Tnks2, Tnrc6b, Tpt1, Tsc22d1, Ttc3, Ttr, Ubc, Ube2b, Ube2d2, Uqcr11, Uqcrc2, Uso1, Vmp1, Vps29, Vps52, Vsnl1, Ybx1, Ywhab, Ywhae, Ywhaq, Zfand6, ZH16, Zranb2

Down-regulated or lower (249):
Map1lc3a, Capns1, Stx1a, Hbb-b1, Mrfap1, Tuba1a, Csf2rb, Coro1b, Synj2, Cspg5, Hpca, Sst, Grina, B3gat1, Grn, Wbp4, Pfkfb4, Atp9b, Selenow, Pfkl, Pkm, Gnb2, Tuba1c, Ptov1, Eno2,
Ckb, Ubxn1, Rasgrf1, Adgrl1, Mag, Hyal2, Lamp1, Csf1, Cntnap1, RT1-M5, Slc32a1, Camkv, Bcat1, Mog, Basp1, Fhip2a, Blvra, Pgk1, Mboat7, Nrgn, Svop, Acat2, Matk, Gsk3a, Ldha,
Slc7a5, Syp, Mal, Ptprs, Hes5, Pabpc4, Cacna1b, Slc3a1, Slc14a2, Tmem255b, Insig1, Thy1, Bax, OLR1696, Bin1, Tpsb2, Ndrg3, Gtf3c1, Actb, Bcan, Dbn1, Mbp, Padi2, Pllp, Ndufa9,
Csrp1, Adcy3, Iqsec1, Ralgds, Faim2, Ppt2, mt-Atp6, Vps4a, Adissp, Prkar1b, Psap, Madd, Gnai2, Ptprn, Acot7, mt-Nd5, Gpr176, Arf5, Ccng1, Nefm, Gapdh, Alas2, Ywhaz, HBA1,
Sod1, Taf10, Colq, Fdxr, Aldoa, Rab3a, Scn1b, Rhd, Nr4a1, Avp, Chst10, Olr1469, RT1-DOa, Itpka, Mgst3, Tubb4b, Mlnr, Mtarc2, Chga, Il1r2, Tpi1, Ctxn1, Mobp, Arf1, Ptms,
Unc5b, Cnp, Shc3, Hadha, Srebf1, Gaa, Ckmt1, Cck, Cx3cl1, Cnih2, Gpx3, Arc, Tspan17, Cox8a, Tnfrsf1a, Dnaaf9, Ptprj, Ddr1, Copz1, Ywhah, Map1a, Fis1, Bsg, Mgll, Ndufv2,
Plp1, mt-Co1, Rpl6, Urgcp, mt-Co2, Lep, Tuba4a, Mvd, Ppp2r1a, Ngfr, Pmepa1, Dlk1, Gfap, Kcnh3, C8h15orf61, Klk6, Or13p4, Foxm1, Scd, Atp1a3, Prkag1, Mt3, Vamp2, Clu, Dynlrb1,
Stx1b, Uchl1, Mapk10, Slit1, mt-Co3, Exoc6, Eno1, Napa, Fasn, Trappc3, Tubb5, Cftr, Gda, Egr1, Ppp1r9b, Hmgcs1, Ddn, Tf, Ptch1, Dnm1, Sult5a1, Tomm6, Mdh1, Nefl, Epn1,
Arfgap2, Mecr, Atp6v0c, Tmed10, Hbbl1, Dnpep, Myl6b, Sirt2, Nnat, Apoe, Tspan3, Fcer2, Fabp6, Hagh, Ndrg4, Rab6a, Camk2n1, Nme2, Ubb, Crip2, Gpx4, Cela2a, Vgf, Cxcr1, Kcnb1,
Grik5, Syn1, Apod, RT1-Cl, Ube2j2, Eef1a2, Chn1, Spock2, Cdc37, St3gal5, Hsp90aa1, Inf2, Fkbp2, mt-Cytb, Slc25a1, Npy, Nrn1, Cox4i2, Stard3, Fabp5, Tuba1b, Mgst2, Ctbp1, LOC687048, Slc4a3

Set: halothane 3562 rat GSE6433 sample 3652
Study: GSE6433
